Gene set: Labetalol-250 uM in DMSO-Rat-Primary rat hepatocytes-0.67d
Species: Rattus norvegicus
Database: Enrichr library DrugMatrix
Set type: genes differentially expressed in rat or human cells and tissues after a compound
Resource: https://ntp.niehs.nih.gov/drugmatrix/

Up-regulated or higher (291):
Tmed9, Ube2b, Tmed10, RGD1565157, Tmbim6, Rbm8a, Litaf, Cnn3, Klf6, Orm1, Rpl32, Rhog, Fkbp11, Rsad2, Mapk6, Rnf10, Snrpel1, Sft2d1, Commd6, Ifrd2, Tars1, Eif4ebp1, Chac1, Rps17, Ube2f,
Cycs, Cox5a, Rps20, Gars1, Carhsp1, Rab11fip5, Npm1, Sod2, Rps3a, Rps19, Eif2s2, Bzw1, Exosc4, Txndc12, Sorbs2, Pdcd2, Lgals3, Cuta, RGD1561181, G0s2, Ybx1, Atf6b, Usf2, A2m, Cdkn1a,
Phb2, Gspt1, Emc3, Dnajb9, Slc7a1, Cnih4, Bri3, Mgmt, Serp1, Plekhb2, Tmem11, Map2k1, Yipf5, Fkbp1a, Ndrg1, Kmt5a, Casp7, Smad5, Dnase2b, Cd63, Rpl12, Eef1b2, Nme6, Gadd45a, Grhpr,
Cib1, Tpm4, Ap2m1, Bax, Dgat2, Pip4p1, Cyb5b, Anpep, Vps11, Slc17a5, Idi1, Cops4, Manf, Rpl10a, Ptpn11, Mrpl53, Clta, Cth, Nupr1, Taf6l, Psmg1, Fst, Adh1c, Rnasek, Stmn1,
Rab24, Tmem254, Ctsl, Eif3a, Timm10, Osbp, Sdcbp, Gfer, Zeb1, Tprg1l, Ifrd1, Sec11a, Rab5a, Tfrc, RGD1563521, Psme3, Srm, Arfrp1, Nsa2, Xpo1, Btg3, Calm2, Wdfy1, Pttg1ip, Psph,
Cdc42, Etf1, Lamtor1, Rpl10, Ccng1, Acy1, Uap1l1, Atp6ap2, Plpp5, Pelo, Eif2s1, Polr2g, Ccdc86, Arl8a, Dclre1a, Cstb, Rheb, Commd8, Acd, Cyp1a1, Dsp, Pdrg1, Fbxl5, Cd44, Osbpl9,
Yars1, Atp6v1c1, Iars1, Spns1, Ppif, Vps29, Wbp2, Tmem50a, Rpl29, Desi2, Msmo1, Hexa, Enc1, Lmbrd1, Ubqln1, Lamp1, Eif3h, Klf4, Aatf, Jtb, Gem, Grn, Dnajc3, Dohh, Atg101,
Tmem147, Pitpnb, Nedd8, Rps10, Wars1, Ctsf, Pmvk, Kpna3, Cebpd, Acsl4, Smim14, Ube2r2, Cnppd1, Pfdn2, Tnfrsf12a, Tollip, Gabarap, Comtd1, Gtpbp2, Psmd6, Dpm2, Nsmce2, Arl8b, Gar1, Rpl6,
Ran, Gpnmb, C1qbp, Rps15, Tceal9, Ndel1, Arfgap3, Fads3, Vegfb, Snx2, Atf3, Esam, Ap1ar, Sars1, Hspb8, Runx1, Cars1, Rack1, Mknk1, Hif1a, Rpl39, P2ry2, Armc10, Nme2, Cc2d1b,
Asns, Pdgfa, Mat2b, Atp6v1f, Tbca, Cfl1, Pitrm1, Rab21, Dennd5a, Ccn2, Fads1, Ldha, Chchd4, Sub1, Kdelr2, Psat1, Cyp51, Mthfd2, Dot1l, Rps6, Ntmt1, Mvd, Gstp1, Tmed2, Wdr12,
Ipo7, Tmem256, Rps5, Rbis, Maml3, Lars1, Pdcd6, Kcna2, Akt2, Slc31a2, Secisbp2l, Tecpr1, Dstn, Rab5if, Pacc1, LOC100912041, Rwdd4, Timm8a1, Ccl2, Casp4, Npc2, Ybx3, Fam98a, Lamtor3, Slc3a2,
Glmp, Oser1, Canx, Vdac2, Coprs, Trappc2l, Arl2bp, Hbs1l, Capg, Ltap1, Slc25a33, Yae1, Stx4, Atp6v0b, Adprs, Tap1

Down-regulated or lower (309):
Akr1a1, Mrps12, Pdlim1, Mrps5, Nme3, Gsta2, Ugp2, Cxxc5, Cyp2c22, Adtrp, Hcfc1r1, Slc48a1, Hnrnpk, Pah, Slc22a18, Immt, Stard10, Tgm2, Tacr1, Itm2c, Pecr, Dnpep, Ca3, Ube2l6, Gc,
Atp5f1c, Usp18, Clp1, Hspe1, Ilk, Mrpl32, Dlc1, Cd74, Hmox1, Srd5a1, Snx3, Tes, Nedd4, Cpb2, Decr1, Vtn, Enpp3, Atp5f1a, Reln, Psme2, Cdv3l1, Cideb, Hrg, LOC100910973, Cops9,
Ehd1, Srsf11, Urah, Cxcl9, Fabp1, Epcam, Gusb, Dus1l, Ugt2b15, Fam162a, Cav1, Egln1, Cyp2f4, Cyp2e1, Pkdcc, Rnf128, Slc39a4, Gbe1, Prdx1, Uqcrh, Hspa8, Ctnnal1, Swi5, Prps1, Churc1,
Ddi2, Tmem223, Pgk1, Isca2, Serpina10, Gclc, S100a16, Gstm1, Gsta3, Hsd17b6, Sptbn1, Ethe1, Lurap1l, Mgst1, Atp5f1d, Mtarc2, Sdhb, Snw1, LOC120101643, Kank1, Cxcl11, Pabir1, C1qc, Rps11, Abcb11, Plcg1,
Apoe, Gda, Tagln, Ttn, Tpt1, Adm, Uqcrc2, C4bpb, Txn1, Gamt, C13h1orf115, Hnrnpm, Selenow, Rbbp7, Lsr, Pnrc1, Acta2, Tsen34, Stap2, Mrfap1, UGT1A6, Alb, Rarres2, Tcp1, Arl6ip5,
C4bpa, Rrp7a, Khk, Vegfa, Dio3, Ppp1r3c, Apoa1, Tagln2, Rnls, Vdac3, Hadh, Micos10, RGD1564906, Serpina3c, Mrpl28, Trap1, Ube2g2, Mal2, Dync1i2, Pnp, Upb1, Dpp4, Irf7, Psma1, Cfi,
Slc40a1, Dars1, Serpina3n, Gnb1, Coa5, Arhgap8, RT1-Da, Dynll1, Sult1a1, Cyp2c6, Cldn3, Gclm, C1galt1c1, Ptgr1, Pigr, Hmgn3, Nsun2, Lhpp, Osgin1, Mtmr11, Clu, Auh, Calm3, Mterf4, Avpr1a,
Ebpl, Ppfibp1, Cyp3a23-3a1, Msrb1, Pdk1, Pck1, Dab2ip, Pon1, Agt, Cdo1, Creg1, Serpinb9, Bsg, Cidea, Ei24, Higd1a, Ndufb11, Vmp1, Phlda3, Cyb5a, Selenop, Pkp2, Tsku, Mif, LOC100125365,
Nipsnap1, Cd1d1, LOC685548, Cp, Baat, Cnp, C1qb, Copz1, Mxd4, Agrn, Fabp7, Tmem205, Shfl, Sod1, Depp1, Btbd2, Acadl, Cdh1, Tubb4b, Lage3, Fth1, Cyp3a18, Itih3, Serpina3m, Pdlim5,
Sh3bgr, Eif4a1, Nipsnap3a, Tspan3, Mrpl16, Acta1, Lgals8, Sqor, Cavin3, Pgam1, Mfge8, Psme1, Stmp1, Akr7a3, Psmb10, Rtl8a, Gldc, Slc4a4, Atp5mc3, Glul, Csrp1, Slc22a1, Ndufa3, Psmb3, Rbp1,
Ang, Dhrs1, Smox, Rnase4, Azgp1, F10, Ugdh, Ostf1, Plbd2, Tst, Atp5pb, Nfe2l2, HSD3B, Cyp1a2, Nrep, Mgat1, Apoa2, Mpnd, Mpc1, Wdr1, Slc16a3, Hp, Ndufaf8, Cyp26b1, Ldhal1,
Isyna1, Alad, Glyatl2, Aldh3a2, Cd302, Acadvl, Irf1, Apoc1, Lcat, Crym, Adi1, Apcs, Egln3, Selenbp1, Map2k5, Pgrmc1, Wfdc2, Spp2, Ubl3, Tmem176a, Ephx1, Proc, Tm4sf4, Lcn2, Psmd5,
Hmgn1, Acaa2, Rab17, Vps9d1, Bnip3l, Diaph1, F5, Pmpca
